Gabapentin-500 uM in DMSO-Rat-Primary rat hepatocytes-1d
Rattus norvegicus, Enrichr library DrugMatrix

Set type: genes differentially expressed in rat or human cells and tissues after a compound
Resource: https://ntp.niehs.nih.gov/drugmatrix/

Up-regulated or higher (280):
Abcf1, Acadvl, Acly, Acta1, Adora3, Adprs, Aifm1, Ak2, Akr1b15, Akr7a3, Alb, Aox1, Apoa2, Apoc1, Apoe, Arap1, ARD1, Arl1, Asgr1, Asns, Atp5f1c, Atp5mc1, Atp5mc3, Atp6v0b, Azgp1,
Baat, Bloc1s2, Bola1, Bsg, Btg2, C13h1orf115, Ca2, Casp4, Cavin3, Ccdc12, Cideb, Cldn3, Clu, Coa5, Comtd1, Cope, Cops4, Cpn1, Creld1, Creld2, Cryab, Csde1, Ctsd, Cuta, Cxcl16,
Cxcl9, Cyp2c22, Dars1, Dennd5a, Dhrs1, Dnajc3, Dnase2b, Dus1l, Dusp2, Eef1b2, Eef1g, Egln1, Eif2s1, Eif2s2, Eif3g, Eif4e2, Eif5, Emc3, Emc6, Epcam, Ephx1, Fam107b, Fam111a, Fam162a, Fam32a,
Fcf1, Fcgrt, Fkbp11, Flna, Furin, Gadd45a, Gldc, Glod5, Gnb1, Gpha2, Gsta2, Gsta3, Gstp1, Gstt3, Gusb, Hadhb, Hal, Hcfc1r1, Herpud1, Hmga2, Hmox1, Hp, Hpn, Hprt1, Hsd3b7,
Hspa5, Iftap, Imp4, Isyna1, Itih4, Kcna2, Khk, Lage3, Lamp1, Lamtor1, Lcn2, Lrpap1, Lsr, Lurap1l, Mag, Man2a1, Manbal, Manf, Map2k5, Mat1a, Mbd3, Med1, Med10, Med6, Mfge8,
Mgat4b, Mgmt, Mif, Mpp1, Mrpl32, Mrps5, Msrb1, Mtor, Myh9, Naxe, Ndufb10, Ndufb11, Ndufb8, Ndufs7, Ngdn, Nit2, Nop53, Nr2f6, Nsmce1, Nsun2, Nudt16l1, Odc1, P4ha2, P4hb, Pabir1,
Paox, Parl, Pbld1, Pcsk6, Pcsk7, Pdia5, Pdk1, Pecr, Perp, Pfdn1, Pgap6, Pgk1, Pgls, Phb2, Phpt1, Pkig, Pla1a, Plbd2, Plcg1, Plg, Plk2, Pmm2, Pmvk, Poll, Polr2i,
Popdc2, Ppa1, Ppm1a, Ppp1ca, Prelid1, Proc, Prph, Prpsap2, Psma1, Psma6, Psmb10, Psmb3, Psmd11, Psmd13, Psmd6, Ptgr1, Ptprj, Pttg1ip, Rab29, Rab4a, Rarres2, Rbpms2, Rexo2, Rnf10, Rnh1,
Rnpep, Rnps1, Rpl12, Rpl23, Rpl6, Rps15, Rps20, Rraga, Rras, Rrp7a, Samm50, Sar1b, Sars1, Scamp4, Sdf2l1, Sdhb, Sec11a, Sec11c, Selenbp1, Serp1, Serpina3c, Sert1, Sgta, Shmt2, Slc17a5,
Slc22a18, Slc39a4, Slc3a2, Slc40a1, Slc48a1, Smad5, Smim7, Sncg, Snw1, Snx3, Sod1, Sod2, Spcs3, Srsf5, Ssr2, Stmp1, Suclg1, Timm23, Tmed10, Tmem126a, Tmem134, Tmem176a, Tmem222, Tmem223, Tmem248,
Tmem256, Tmt1a, Tnfrsf12a, Trak2, Tsc22d1, Tst, Ttc1, Tuba1b, Tubb4b, Tubb5, Ubl4a, Ubr4, Ubxn6, Ugdh, UGT1A6, Urah, Use1, Uso1, Usp3, Usp5, Vdac2, Vps25, Vps29, Vps51, Wbp2,
Wfdc2, Ypel3, Ywhag, Zfp260, Zfp655

Down-regulated or lower (320):
A2m, Abhd2, Acad8, Acadl, Acta2, Actr10, Adm, Adss2, Adtrp, Auh, Agrn, Ak3, Aldh6a1, Ammecr1l, Ankrd13c, Anp32a, Anxa5, Arl2bp, Arl6ip5, Arl8b, Atg12, Atp1b1, Atp5f1a, Atp5mf, Atp5pb,
Atp5po, Atp6v1a, Atp6v1f, Bax, Bex3, Bri3, Btf3, C1h11orf98, Ca3, Cacul1, Cacybp, Calm2, Canx, Carhsp1, Ccl2, Cdc42, Cdc50a, Cdh1, Cdh17, Cdv3l1, Cebpd, Cept1, Cfl1, Chchd3, Chmp5,
Chordc1, Cisd2, Cldnd1, Clta, Cltc, Cmc1, Cnn3, Comt, Cops2, Cops6, Cops9, Cox5a, Cpd, Creg1, Csrp1, Cstb, Ctnnal1, Ctsf, Cxxc5, Cycs, Cyp3a18, Cyp51, Ddx6, Dio3, Dnaja2,
Dnpep, Dohh, Dph3, Dsp, Dstn, Dusp3, Dynll1, Ebpl, Eif3h, Eif4g2, Enpep, Ergic1, Ermp1, Etf1, Etnk1, F10, F5, Fabp1, Fahd2a, Fat1, Fetub, Fmo5, Fth1, G0s2, Gars1,
Gbe1, Gc, Glod4, Golga7, Gpnmb, Grpel1, Gstm1, Gtf2b, Guk1, Havcr1, HIAT1, Hikeshi, Hmgn1, Hnrnpa1, Hnrnpk, Hnrnpm, Hsbp1, Hsd17b6, Hspe1, Hypk, Ifrd1, Ilk, Ints13, Irf7, Itgb1,
Itih3, Kank1, Kdelr1, Klc1, Klf6, Kmt5a, Kpna3, Lamp2, Ldha, Ldhal1, Lgals3, Lmbrd1, LOC100910973, LOC120101643, LOC120102456, LOC685548, Lsm12, Lypla2, Lyplal1, Macroh2a1, Magt1, Mal2, Map3k12, Mapk6, Mfn2,
Mgat3, Mgst1, Micos10, Mpc1, Mrfap1, Mrpl18, Mrpl21, Mrps30, Msl2, Msl3, Msmo1, Mtarc2, Mxd4, Nap1l4, Ndrg1, Nedd8, Nfe2l2, Cbfb, Ninj1, Nipsnap3a, Nme2, Nnt, Nomo1, Npc2, Npm1,
Nptn, Nr0b2, Optn, Orm1, Os9, Osbpl9, Osgin1, Pacc1, Paics, Palm2akap2, Papola, Park7, Pawr, Pcbp1, Pccb, Pdcd6ip, Pdcl3, Pdlim1, Pfdn5, Pgam1, Pgrmc1, Phlda3, Pitpnb, Pitrm1, Plaat3,
Plpp2, Pls3, Pon2, Pop5, Prdx1, Prkar1a, Prr13, Psma2, Psma4, Psma5, Psmc1, Psme2, Psme4, Ptpn11, Rab5a, Rab5if, Rac1, Rack1, Rad23b, Raly, Ran, Rbbp7, Rbp1, Reln, RGD1564906,
RGD1565157, Rheb, Rhoa, Rnf128, Rnf130, Rnls, Rpl10, Rpl10a, Rpl13a, Rpl29, Rpl32, Rpl35a, Rpl39, Rps10, Rps11, Rps17, Rps19, Rps3a, Rps5, Rps6, Rps7-ps20, Rps8, Rpsa, Secisbp2l, Selenof,
Selenop, Serpina10, Serpinb9, Sertad2, Sh2b1, Sh3bgr, Shfl, Skap2, Slc25a3, Slc35f5, Snrpel1, Son, Sparc, Spns1, Stat3, Stk38, Stt3b, Sub1, Sult1a1, Swi5, Sypl1, Tacr1, Tagln, Tagln2, Tap1,
Tardbp, Tbca, Tceal8, Tceal9, Tcp1, Tfrc, Tgm2, Tgoln2, Timm10, Timm13, Tm4sf4, Tmed7, Tmed9, Tmem43, Tmem50a, Tnfaip1, Tpm4, Tprg1l, Trappc13, Tsc22d2, Tsen34, Txn1, Txndc12, Uba2, Uba3,
Ube2g1, Ubqln1, Uqcrh, Usp14, Usp33, Vdac3, Vim, Vmp1, Wbp1l, Wdr1, Wdr13, Wsb2, Xpo7, Ybx1, Ybx3, Yipf5, Yme1l1, Zbtb7a, Zfand6, Zwint
